BRD-K20526256_HG-14-10-04_HEPG2_24_h_3.33_um
Homo sapiens, Harmonizome dataset LINCS L1000 CMAP Signatures of Differentially Expressed Genes for Small Molecules

Set type: small molecule perturbation
Association: gene-small molecule associations by differential expression of gene following small molecule perturbation
Measurement: gene expression by L1000 assay

Increased expression (68):
- 1060P11.3
- ABAT (4-aminobutyrate aminotransferase)
- ASPN (asporin)
- ATF4 (activating transcription factor 4)
- ATMIN (ATM interactor)
- ATP9A (ATPase phospholipid transporting 9A)
- BDH1 (3-hydroxybutyrate dehydrogenase 1)
- C1orf115 (chromosome 1 open reading frame 115)
- C1R (complement C1r)
- CBS (cystathionine beta-synthase)
- CDK14 (cyclin dependent kinase 14)
- CFB (complement factor B)
- CLDN10 (claudin 10)
- COBL (cordon-bleu WH2 repeat protein)
- COL11A1 (collagen type XI alpha 1 chain)
- COLEC12 (collectin subfamily member 12)
- CSGALNACT1 (chondroitin sulfate N-acetylgalactosaminyltransferase 1)
- DDIT4 (DNA damage inducible transcript 4)
- DHRS3 (dehydrogenase/reductase 3)
- EFNA1 (ephrin A1)
- EIF4EBP1 (eukaryotic translation initiation factor 4E binding protein 1)
- EPHA3 (EPH receptor A3)
- EPS8 (EGFR pathway substrate 8, signaling adaptor)
- ERBB3 (erb-b2 receptor tyrosine kinase 3)
- FHL1 (four and a half LIM domains 1)
- FOXN3 (forkhead box N3)
- GREM1 (gremlin 1, DAN family BMP antagonist)
- GULP1 (GULP PTB domain containing engulfment adaptor 1)
- HDGFL3 (HDGF like 3)
- KIAA0485
- MDFIC (MyoD family inhibitor domain containing)
- MPST (mercaptopyruvate sulfurtransferase)
- MTHFD2 (methylenetetrahydrofolate dehydrogenase (NADP+ dependent) 2, methenyltetrahydrofolate cyclohydrolase)
- MTUS1 (microtubule associated scaffold protein 1)
- MYH10 (myosin heavy chain 10)
- NR3C1 (nuclear receptor subfamily 3 group C member 1)
- PCK1 (phosphoenolpyruvate carboxykinase 1)
- PCK2 (phosphoenolpyruvate carboxykinase 2, mitochondrial)
- PDZK1IP1 (PDZK1 interacting protein 1)
- PHGDH (phosphoglycerate dehydrogenase)
- PIEZO2 (piezo type mechanosensitive ion channel component 2)
- PROM1 (prominin 1)
- PTCH1 (patched 1)
- PTGIS (prostaglandin I2 synthase)
- RARRES1 (retinoic acid receptor responder 1)
- SCD (stearoyl-CoA desaturase)
- SGK1 (serum/glucocorticoid regulated kinase 1)
- SHMT2 (serine hydroxymethyltransferase 2)
- SLC30A1 (solute carrier family 30 member 1)
- SLC4A4 (solute carrier family 4 member 4)
- SLC7A1 (solute carrier family 7 member 1)
- SMPDL3A (sphingomyelin phosphodiesterase acid like 3A)
- SOX11 (SRY-box transcription factor 11)
- SPON1 (spondin 1)
- ST6GAL1 (ST6 beta-galactoside alpha-2,6-sialyltransferase 1)
- SULF1 (sulfatase 1)
- SULT1C2 (sulfotransferase family 1C member 2)
- TCIM (transcriptional and immune response regulator)
- TGM2 (transglutaminase 2)
- TMSB15A (thymosin beta 15A)
- TMT1A (thiol methyltransferase 1A)
- TNFSF10 (TNF superfamily member 10)
- TNS1 (tensin 1)
- TWF2 (twinfilin actin binding protein 2)
- UGT2B28 (UDP glucuronosyltransferase family 2 member B28)
- VDAC1 (voltage dependent anion channel 1)
- XIST (X inactive specific transcript)
- YTHDF1 (YTH N6-methyladenosine RNA binding protein F1)

Decreased expression (61):
AHNAK2, ALDOA, ANGPT1, ANXA1, AREG, AURKA, AZU1, BIRC5, CA12, CADM1, CCNA2, CD24, CDC20, CDK1, CDKN3, CKS2, CLC, CLU, COL1A2, COL4A6, COL6A3, CORO1A, CPA3, CST7, CSTA,
CX3CR1, EIF1AY, ELANE, EREG, EXOSC4, FCER1A, FEN1, FOSL1, KRT13, KRT14, KRT5, LGALS3, MAD2L1, MAGED1, MAL, MAP7, MPO, PHLDA1, PKP1, PLK1, PRTN3, S100A2, S100A4, SERPINB5, SFN,
SLN, SMC4, SPRR1A, SPRR3, TENT5A, TMEM158, TRIP13, TUBA4A, TUBB3, YKT6, ZWINT
